# BRD-K16468319

Organism: Homo sapiens
Source: Harmonizome dataset LINCS L1000 CMAP Chemical Perturbation Consensus Signatures
Set type: small molecule perturbation
Association: gene-small molecule associations by differential expression of gene following small molecule perturbation
Measurement: gene expression by L1000 assay

Increased expression (291):
FRK, OR7E24, SECTM1, NDUFS3, TAS2R13, RAE1, STAMBP, ADPGK, CDC45, DYNLRB1, NEIL3, IQCB1, SLC35A1, NEB, PRORP, PSMA7, CASP4, FIRRM, DLX2, DHX35, RTCB, DIDO1, H2AC8, NDUFB8, PLA2G7,
TAS2R14, ATP5MG, PSMD1, FKBPL, HLA-DRB6, JAK2, RTF2, XPA, ATP5MF, CETN2, UTP6, STYK1, GRHPR, SAXO6, HLA-DMB, GTF2E1, HOXC5, BTRC, CAB39, ORMDL2, IFNA16, COA1, CCN6, H4C1, ACP5,
RAMP1, CDK5RAP1, PARP11, RFX3, SP110, DGKG, ADAMTS6, CDC40, IFNA14, SFT2D2, LCMT1, NEMP1, POLQ, AGO4, PSMC1, RBMX2, SUPT4H1, PEX13, STMN1, TXNRD3, RPAIN, FPR3, IFT46, ARSB, MAGEA8,
MC3R, OR1E1, RNF114, B4GALNT1, OR2B6, ADAMDEC1, KIR3DL1, LBR, ELOB, NDUFB2, IFT52, PKDREJ, ALOX5, NAA11, H2BC21, LINS1, ZNF280A, TTC21B, FUCA1, CENPM, HDAC3, ADCK2, GDF9, POLR3K, PSMB2,
GAGE1, PPWD1, TMEM62, NPY5R, GALT, WIF1, CEP76, RER1, ECI2, KLRD1, NIT2, ALPG, LSM8, MARCO, HHLA2, RBX1, POF1B, CD1E, AGTR2, CYB561D2, NPBWR2, SNX2, GPNMB, UFSP2, BBS4,
UQCR10, CCDC177, FAU, NUP107, CLEC10A, ADTRP, HGSNAT, CENPU, HOXD13, MRM2, SLC5A6, COL9A3, HLA-DMA, SLC5A7, MRPL40, BLVRA, NPL, PCSK1N, H1-2, P2RY14, TOR3A, CFAP43, DNAL4, IFNA7, F2RL3,
NALF2, NCOA4, CCL18, CCR2, POP4, KCNF1, VPS35, FXYD3, CCR5, KRCC1, MRPL22, NPM3, PMM1, FOXA1, VDAC3, TK1, CASP5, KIR2DS4, ZBTB14, DPP6, CD2, PPA2, DSPP, TFDP2, CHCHD2,
TAX1BP1, GS1-600G8.3, RAD51C, HDAC2, HPF1, PRKCB, ARMH3, GABRA2, ACTR5, H2BC3, PGR, ORC5, AP4E1, IFT54, EIF4E2, NDUFB4, GRIA2, PRIM1, LGR5, NDUFAF3, AOC2, ASB4, POLR2G, PHEX, PTPRO,
RPL24, ATP5IF1, MAD2L1BP, CBY1, ODAD2, VCPIP1, NECAP2, EZH2, IK, HTR4, STX12, CFAP46, TRIM27, ZPBP, RAVER2, CSF1R, RARS1, GEMIN2, CSTF1, TRANK1, ITCH, CLUL1, SMC4, GAD2, ZNF767P,
GP6, IFT27, PAGE4, B3GALT5, GTF2H5, NUP85, FCER1A, C3orf52, GK3, DCTD, KRTAP4-7, CLDN17, SRCAP, IDE, PRSS22, HOXC4, TUBB1, SLC68A1, DRG1, ATOX1, BUD23, RPS21, LANCL1, AJAP1, APH1B,
THOC2, PIGL, GTF3C3, PDX1, NR1H3, CLEC4A, NAT10, RNF185, CD1A, ACTL8, STIMATE, TEX10, HAUS5, H2BC9, EXO1, GNB5, USP29, TMEM186, TMEM134, RAD52, RIOK2, LLGL2, FNTA, CCNH, SMO,
RPA2, THYN1, HOXC11, EFHC1, ZNHIT3, RHOT1, MAP3K7, MCTP2, HOXD11, LZTFL1, GALNT11, TYROBP, IL33, CFAP44, TBC1D30, TIAM2

Decreased expression (211):
AGL, FOXN3, MOCS1, RHOBTB3, RAB14, NR4A2, APBA3, KHDRBS3, RBMS3, EIF2AK3, TSC1, OXTR, MARCKS, AVIL, ATP7A, TENM4, FAM193B, VPS13B, EPB41L2, CLIP2, TANC2, TOMM20, ALDH7A1, OPRPN, NUDT15,
KCTD3, PLOD3, HNRNPA3, FBXW2, ASTN2, DCAF4, JRKL, NUP62, CHSY1, PDGFA, TBC1D8B, NUP210, TSPAN12, IQSEC1, UBXN2B, FERMT2, PRKN, CDK14, CHST7, SLC16A2, TRIB2, SORL1, LPO, MIR600HG, GOLPH3,
CCDC70, TNIP2, TRAF1, EIF4G2, TBKBP1, ICAM3, NFKB1, NID1, COL4A1, CHORDC1, TADA3, MEX3C, CDH16, SPIN1, TMEM260, PACS2, RBCK1, CDK6, AREL1, ESRRG, SOS2, KRT14, ZNF395, KLF13, PHF11,
SMURF1, FNDC3A, ARID5A, RGN, KATNIP, SULT1C2, PRR4, RGS5, NAV2, BID, RALGDS, SPRY2, FAM168A, GMEB1, ATP6V1B1, EDNRB, SERPINH1, MED13, PGM3, ABHD2, MAN1C1, LINC01963, MYH10, CTBP1, FKTN,
LZTS3, KCNQ1, MAPK1IP1L, DPYS, NAA16, SMG5, FXYD2, CHD9, PTPN11, FGF12, SMC3, CDH2, USP32P2, RNF220, MECP2, GALNT10, FAM110B, SUSD6, WDR43, GALNT6, PKN1, DPYSL2, EHD4, ACADL, PLK2,
TUBA4A, TRAK1, LONP1, CIZ1, EGR1, SLC7A1, OLFML2A, RO60, LIMD2, ADAM19, SF3B4, LRRC32, SLITRK5, KRAS, MED12, SNAI1, GRK6, ARSL, CRCP, LINC01278, PCDHGA1, ETV3, DCAF16, SGCE, ZBTB43,
NT5M, COL5A1, BRPF1, RAP1A, PYGL, VPREB1, KLK14, TAT, RC3H2, CACNA2D1, CST2, IFITM2, STRN4, ARSJ, RAB17, RAB33B, LMNA, CBL, RSPH6A, FOSL2, PRB3, INSR, KLF7, OXCT1, OPA3,
EPHA1, FOXP3, ZFP36L1, WSB2, MYO9B, ARMCX4, ASXL1, KIF21B, SACS, SLC17A9, SYNJ2, PLAT, SULT2A1, FOSB, KIF16B, MAP3K13, BCAT1, USP22, OSBPL3, CCND2, SETD5, SMG1, MED13L, NR1D2, UFM1,
ARAF, GLI3, PHAF1, TYK2, HNRNPH3, EXD2, PITX2, ECE1, NEIL1, DNMT3B, GRAMD2B
